Gene set: BRD-K39987650_-666_MCF7_24.0_h_10.0_um
Species: Homo sapiens
Database: Harmonizome dataset LINCS L1000 CMAP Signatures of Differentially Expressed Genes for Small Molecules
Set type: small molecule perturbation
Association: gene-small molecule associations by differential expression of gene following small molecule perturbation
Measurement: gene expression by L1000 assay

Increased expression (218):
1060P11.3, ADAM9, ADM, AKAP12, AKAP8L, ALAS2, ALDH1A3, AMOTL2, ANKRD12, ANXA3, AQP3, ARC, AREG, ATF3, ATP1B1, ATP2B1, ATP6V0D1, ATXN1, AZU1, BASP1, BCL6, BRD4, BTG1, CCN1, CCN2,
CCNL1, CD55, CDKN1A, CITED2, CLIC5, COL4A5, CPA3, CRK, CST6, CUX1, CXCL1, CXCL8, CYP1A1, CYP1B1, DCP1A, DDIT3, DKK1, DNAJB9, DNAJC6, DRAM1, DUSP1, DUSP14, DUSP4, DUSP5, EDN1,
EFNA1, EGFR, EGR1, EGR3, EIF1, ELANE, EMP1, EMP3, ENC1, EPAS1, EPHA2, ETS2, EZR, F2RL1, FBXL12, FBXW7, FNDC3B, FOS, FOSB, FOSL1, FOXJ3, FOXO1, FTL, GADD45A, GADD45B,
GEM, GLS, GPRC5A, GULP1, H1-2, H2AC6, H2AC8, H2BC12L, H2BC21, H2BC5, H2BC8, H2BC9, H4C8, HBB, HBD, HBEGF, HCAR3, HECA, HERPUD1, HES1, HHEX, HMOX1, HOPX, ID1, ID3,
ID4, IGFBP3, IGFBP4, IL13RA2, IRS2, JAG1, KAT6A, KDM5B, KDM6A, KHDC4, KHDRBS1, KLF10, KLF4, KLF5, KLF6, KLK10, KRT17, KRT6B, KRT7, LCN2, LGALS8, LIF, LPIN2, MAFF, MAFG,
MAP1LC3B, MBNL1, MED13, MIR22HG, MXI1, MYO1B, N4BP2L2, NEDD4L, NEDD9, NEU1, NFAT5, NFIL3, NFKBIA, NOTCH3, NR2F2, NR3C1, NR4A1, NR4A2, NR4A3, NUP58, NXF1, OPN3, OSBPL3, OSR2, PAWR,
PLAUR, PMP22, POLR1D, PPP1R15A, PRTN3, PSPC1, PTP4A1, PTPN12, PUM1, QKI, RAB7A, RAPGEF2, RGCC, RGS2, RIOK3, RIT1, RLF, RND3, RRAS2, RRP8, RSL1D1, RSRC2, RYBP, S100A8, S100P,
SAMD4A, SAT1, SCNN1A, SDC2, SERINC1, SERPINB2, SERPINB5, SHROOM2, SIK1, SLC2A1, SLC38A2, SLC39A14, SLC6A14, SMAD3, SMURF1, SOX9, SPAG9, SPEN, SRGN, STK17A, STOM, STX3, SWAP70, TACSTD2, TAGLN,
TBPL1, TENT5A, TFAP2A, TGFBI, TGM2, TIPARP, TMEM45A, TNPO1, TNS1, TRIB1, TSC22D2, TSKU, TUFT1, TXNL4B, UBE2E1, WIPF2, WSB1, ZNF274

Decreased expression (126):
ADD3, ADGRG2, ADH5, AHNAK2, AKAP7, ALG6, ANPEP, ANTKMT, ARHGAP1, ASL, ATP6V0E2, B3GNT1, BCAT2, BDH1, C2CD5, C6orf62, CANT1, CAT, CCNA2, CDC20, CDKN2C, CES2, CETN2, CHRDL1, COL8A2,
CRYZ, CSE1L, CX3CR1, DBI, DHFR, DNPH1, DZIP3, EIF5A, ELOVL6, ELP1, ETFB, FAHD2A, FCGBP, FDFT1, GALE, GALNT12, GATD3, GCAT, GFUS, GINS1, GINS2, GMDS, HADH, ICAM3, ITGB1BP1,
ITM2A, KCNMA1, KDELR3, LAGE3, LGALS3BP, LIG1, MAD2L1, MCM5, MINDY1, MRPL15, MRPL16, MRPL40, MTHFD1, MTIF2, NBN, NDUFAF3, NHERF1, NIPSNAP1, NIT2, NMI, NOL3, NPR3, NUBPL, NUP37, ORC3,
PCYOX1L, PIGP, PIN1, PLK1, POLA2, POLD4, POLE2, POLR2I, POP4, POP5, PRIM1, PSIP1, PSMD4, PSPH, PSRC1, RANBP1, RARRES2, RBKS, RFC4, RFX5, RMDN1, RNASEH2A, RPA3, RRM2, RUVBL1,
SIGMAR1, SIRT5, SKIC8, SLC2A10, SPARC, SPDEF, SRC, STAMBP, TARBP1, TBC1D16, TCEA2, TGM1, THYN1, TMEM97, TRIM14, TST, TUBA1A, TUBB, UBL4A, UBR7, WASHC3, WFS1, XBP1, ZNF185, ZNF32,
ZWINT
